# Bombesin

Organism: Homo sapiens
Source: Harmonizome dataset DeepCoverMOA Drug Mechanisms of Action
Set type: drug perturbation
Association: gene-small molecule associations by differential expression of gene following small molecule perturbation
Measurement: protein expression by mass spectrometry

High expression (100):
SBNO2 NR1D2 FBRSL1 DMD NRXN3 TRAK2 SEMA4F POLR1D PEX19 ZNF624 R3HDM2 COPRS ZNF189 MIB2 POLE4 THBS2 RGN KDELR2 MORC4 DOLK SOX13 RNF166 LIMCH1 ZNRF1 HAUS7
UBL7 KMT2B PEX7 APOBEC3G RNF111 ADK LRRC8B AURKAIP1 DUSP7 VEZF1 ECHDC3 ZNF584 MYH3 PRIMPOL BCDIN3D TRAF5 NDRG2 TTC27 SAMD12 CSNK1G3 NIN ANKIB1 RPE CAB39L ASAP3
PHC1 ZNF460 MCRIP2 FLII AMN1 MLXIPL WWC2 PFDN4 TIMM8A ZNF337 PXN DCDC1 SH3BP5 PDE5A E2F4 BBS2 KLHL20 SLC16A10 IFT57 UST FERRY3 SMPD1 JDP2 ZNF814 SPIDR
BCAS2 SCAND1 DCAF12 SPRYD3 PPP1R13B GAREM1 DUOX1 DESI2 ZNF160 ZNF367 SLC25A26 SVIP DDX46 AP5M1 TNFAIP1 TCOF1 KDM5A WARS2 MED22 SLC66A2 MYNN CNTNAP1 CUL7 UBQLN1 ADARB1

Low expression (100):
TSPAN3 PIP SYTL1 SARDH NRP1 ZNF275 SLC6A17 CD63 PAH BBS4 TMEM200A IFITM3 MSL3B RNF13 HBA1 GMCL2 SGSM1 RYK HNRNPU ZNF696 NOTCH3 LAPTM4A SLC4A3 TNFSF9 RNF149
ATE1 CNNM1 PHLDA3 FGFR2 RBM47 TSPAN33 CCDC158 DPY19L2 NEU3 MED8 TRIAP1 FTH1 ABCD1 GUCD1 PES1 TP73 ACTN4 NCOA4 MFSD6 SDF2 PSMB10 BAK1 ALKBH5 IQGAP2 FCHO1
CLCN7 ZSCAN21 ZNF787 SMAP1 CDKN1B BAIAP2 APOB SERAC1 RNF167 TMBIM6 AP1S2 CST6 FAN1 ST3GAL1 HEMK1 GLMP ZKSCAN3 TMEM64 ELF4 DCLK2 PPCDC YAF2 ZNF623 PECR PLPP2
S100A14 ZDHHC8 ZBTB44 TMSB10 P2RX4 PTRHD1 PIGX ZNF526 OGFOD2 CEP63 PTK6 CR2 CNTRL ELOVL6 TNIP2 ZNF503 FAM8A1 PLK4 PGGHG ERO1B ORMDL1 ALG12 RNF145 NEDD8 B4GALT3

Link: https://pubchem.ncbi.nlm.nih.gov/compound/16201612
